Gene list: CPC009 VCAP 6H-acyclovir-10.0
Species: Homo sapiens
Database: Enrichr library LINCS L1000 Chem Pert
Set type: genes differentially expressed after treatment with a drug or compound
Resource: https://clue.io/

Up-regulated or higher (27):
DLX5, WASHC3, AHCYL2, SPAG4, ISOC1, DICER1, TICAM1, CACNA1D, ACKR4, ARID1A, GYPA, TM9SF3, ATP2B2, ARID4A, CDC45, CD7, RRN3, FOXD2, RECK, SATB1, SMARCA4, ABI2, VPS26C, ADAMTS2, CDH2,
MTCL1, UCP3

Down-regulated or lower (18):
- ABHD5 (abhydrolase domain containing 5, lysophosphatidic acid acyltransferase)
- ATP2A3 (ATPase sarcoplasmic/endoplasmic reticulum Ca2+ transporting 3)
- CAND1 (cullin associated and neddylation dissociated 1)
- CRYZ (crystallin zeta)
- CTRB2 (chymotrypsinogen B2)
- DNAJC22 (DnaJ heat shock protein family (Hsp40) member C22)
- EEF1D (eukaryotic translation elongation factor 1 delta)
- FBXO38 (F-box protein 38)
- HFE (homeostatic iron regulator)
- IER3IP1 (immediate early response 3 interacting protein 1)
- IFNGR1 (interferon gamma receptor 1)
- IFT81 (intraflagellar transport 81)
- KIAA0509
- LHX1 (LIM homeobox 1)
- PRDX6 (peroxiredoxin 6)
- RERGL (RERG like)
- SMC3 (structural maintenance of chromosomes 3)
- TERF2IP (TERF2 interacting protein)
